Organism: Homo sapiens
Source: Harmonizome dataset Carcinogenome Chemical Perturbation Carcinogenicity Signatures
Set type: small molecule perturbation
Association: gene-small molecule perturbation associations by differential expression of gene following small molecule perturbation
Measurement: gene expression by L1000 assay

Increased expression (42):
FKBP14, MPC2, TOMM34, ADGRE5, IKBKE, CNRIP1, CAPN1, KLHL21, INPP1, SQOR, ABHD6, HERC6, SERPINE1, MUC1, PPARG, MOK, SPAG7, FDFT1, POLD4, TIMM22, S100A4, GFOD1, STAMBP, RGS2, CTSL,
CLDN7, TLCD3A, FAH, SERPINA1, EMILIN1, FST, ALDOC, PPIC, GALE, HSD17B1, TNIP1, ST6GALNAC2, TGFB1I1, CDCA4, EGR1, EHBP1L1, MAPKBP1

Decreased expression (49):
- ANKRD10 (ankyrin repeat domain 10)
- GRWD1 (glutamate rich WD repeat containing 1)
- YME1L1 (YME1 like 1 ATPase)
- NT5DC2 (5'-nucleotidase domain containing 2)
- VAT1 (vesicle amine transport 1)
- ZMIZ1 (zinc finger MIZ-type containing 1)
- PCNA (proliferating cell nuclear antigen)
- PPP2R5E (protein phosphatase 2 regulatory subunit B'epsilon)
- ADI1 (acireductone dioxygenase 1)
- DSG2 (desmoglein 2)
- DCK (deoxycytidine kinase)
- ACOT9 (acyl-CoA thioesterase 9)
- CDK4 (cyclin dependent kinase 4)
- STMN1 (stathmin 1)
- GOLT1B (golgi transport 1B)
- CIRBP (cold inducible RNA binding protein)
- TXNDC9 (thioredoxin domain containing 9)
- CDK2AP1 (cyclin dependent kinase 2 associated protein 1)
- THAP11 (THAP domain containing 11)
- ATF5 (activating transcription factor 5)
- ZMYND11 (zinc finger MYND-type containing 11)
- KDM3A (lysine demethylase 3A)
- OXCT1 (3-oxoacid CoA-transferase 1)
- ATP5F1C (ATP synthase F1 subunit gamma)
- TARBP1 (tRNA guanosine 2 -O-methyltransferase TARBP1)
- HSPA14 (heat shock protein family A (Hsp70) member 14)
- PRPF18 (pre-mRNA processing factor 18)
- ZDHHC6 (zDHHC palmitoyltransferase 6)
- RGPD2 (RANBP2 like and GRIP domain containing 2)
- SCYL3 (SCY1 like pseudokinase 3)
- CDK6 (cyclin dependent kinase 6)
- FZD6 (frizzled class receptor 6)
- LYPLA1 (lysophospholipase 1)
- COMMD3 (COMM domain containing 3)
- MCM10 (minichromosome maintenance 10 replication initiation factor)
- RPS5 (ribosomal protein S5)
- PLEKHJ1 (pleckstrin homology domain containing J1)
- ANXA2 (annexin A2)
- MCM3 (minichromosome maintenance complex component 3)
- GDI2 (GDP dissociation inhibitor 2)
- SLC7A5 (solute carrier family 7 member 5)
- UPF2 (UPF2 regulator of nonsense mediated mRNA decay)
- CD81 (CD81 molecule)
- WAC (WW domain containing adaptor with coiled-coil)
- DHX29 (DExH-box helicase 29)
- DNM1L (dynamin 1L)
- HSD17B10 (hydroxysteroid 17-beta dehydrogenase 10)
- VDAC1 (voltage dependent anion channel 1)
- RAB32 (RAB32, member RAS oncogene family)

Gene list: CRCGN015_MCF10A.TP53.M_24H:C05
tranilast 33.33 um perturbation at 24 h in MCF10A.TP53.M (Carcinogenome)
